# HNRNPH1 (DataSet_02_08)

Organism: Homo sapiens
Source: KnockTF
Method: differential expression after knockdown or knockout of a transcription factor or cofactor; direction is not given

Most changed genes, in the source's order (500):
ZNF836, PRUNE2, PDE4D, ANK2, KCTD19, GALNT3, DLGAP3, PLEKHG1, SULF2, HLF, MASP1, ADAMTS1, CTTNBP2, VCAN, GLI3, MSI1, PRSS12, KCND2, SLC6A13, TNC, ACE2, YAP1, ADAMTS17, GASK1A, MCF2L,
WWC1, EYA4, AMPD1, PKD1L1, PTPRM, ARAP2, AFF3, FAM153A, SLIT3, LRRC49, VSIG1, ROPN1L, MTUS2, PSORS1C1, PYROXD2, HPD, GBP3, ACAN, ROBO1, ADA2, IFIT2, GJA3, GDAP1L1, MYH2, MEGF11,
SERPINE2, DGKI, CDHR2, FER1L4, MYH11, ARHGEF37, PTGR1, NRP2, ASB15, CCNI2, KRT222, ANO2, DAB2IP, CLVS1, ITIH3, CPA5, IGFBP3, GARIN1B, COL20A1, ANKRD53, NEU4, HHLA2, SGCE, CYP27A1, GPR61,
UCP3, HAVCR1, PLCZ1, TNFRSF6B, MIP, EPHA2, TMPRSS9, SLC60A1, LMO3, TECTA, UST, LOX, DRC11, TMEM63C, CIMIP2B, ALDH1L1, NBEA, TMEM125, HUS1B, XAF1, KRT78, AKNAD1, TMEM132B, RHBDL3, ADHFE1,
MARVELD2, HKDC1, GATA3, MAP1LC3A, JCHAIN, INCA1, PIGR, DBIL5P, RPL21P28, CACNA1G, MMP2, LAMB4, KLF8, GRIA2, MYCT1, SIGLEC9, P4HA3, MPZL2, PPP1R3A, SGMS2, TMEM184A, COL8A2, GPR173, H3-5, VSIG8,
MTRNR2L8, VENTXP1, HMCN1, MAN1C1, SAMD11, AQP9, KLF2, SLC38A8, DNAI4, GGT5, TSNAXIP1, SLC6A2, IL5, GCNT3, SULT2A1, NCF2, OGFRL1, GALR3, ANO3, MYBPC3, ARHGEF4, F2RL1, GSDMA, BTNL3, THSD4,
ABCC13, CATSPER3, C2orf81, LCN15, NFAM1, EBF4, DPEP1, NKAIN1, ST14, NTRK3, FNTB, CCDC40, PNOC, CCDC149, KCNK6, CNFN, CYP26B1, ADCYAP1R1, ENTREP2, TPO, MDGA2, LRRTM2, CXorf58, LPO, GGT6,
ODAPH, SLC17A8, CACNB4, ARHGEF33, POU5F2, LOC63930, GNMT, N4BP2L1, TSPAN6, FBXO43, SLC38A3, POPDC2, IL4I1, PCDH12, THSD1, CASQ1, PNLDC1, PRAP1, ITGA6, ZNF135, SLC26A7, S100A2, CRISPLD2, DRD2, LST1,
TCF24, KIR2DL1, KLK10, FSIP1, ABCA9, PTPRN2, AFAP1L1, CMTM5, OR51E2, AQP2, SLC22A11, FOXI1, LILRB4, OR2C3, ACTN3, SLC4A8, APOLD1, LXN, SULF1, H1-5, ZFP91-CNTF, CYP2D6, ST8SIA5, FASLG, PROX1,
ZNF835, RGPD8, SLC26A5, FADS6, PCDHGA11, S100A14, GJA4, PAPPA2, BEST3, KIF19, TRPV6, CYP1A1, RIPK3, SCAMP5, RNF144B, TRIM60, OSM, CES5A, KIR2DS4, NRXN3, EPN3, LY75, CNGB1, FRY, NRP1,
KCNA7, COL12A1, PRPH2, UNC5A, GDPD2, SPTBN5, PRDM16, MYOM3, DENND2A, PRSS23, FRMD1, KCNJ16, STEAP2, SVOPL, SLC1A7, DNAI3, WDR64, GRM2, MCTP1, AMIGO3, ZC3H12D, SORCS2, ODAD3, PCDHGA10, SDC1,
FREY1, SLC26A10P, CEBPE, SP5, KIR3DL3, RPL13AP20, DPPA4, ARHGEF35, HLA-DPA1, ZAP70, SH3D19, GDF9, SLC6A18, GREB1, LOC730102, MAGEA9, SULT2B1, FAM86B2, PRRG2, CLEC4A, ATP8B1, SMO, SLC26A9, ZBTB7C, CYP4F3,
CRISP3, BAIAP2L2, TAS2R60, MGAT5B, GLDC, RAB34, SACK1E, SLC14A1, ESPNL, SLC18A2, CATSPER4, WWTR1, IL5RA, PDGFRB, TBC1D10C, BCAS4, IRF6, MAMLD1, LAMC3, MCOLN3, MOGAT3, CYP2C18, CD274, KRT36, RNF112,
THAP10, RAB33A, MARVELD3, SLC13A5, IL17RD, FAM167A, PROM2, TRIM17, PRRX2, LRRN2, FGG, NLRP6, ZNF667, B3GNT6, CAPN8, NOX5, CLLU1, H2AC19, ANTXR1, LRFN3, SPATA13, LY6G6C, CKM, SOX30, ARHGAP40,
ATP6V1C2, FER1L6, FANK1, CEACAM1, DOCK5, TTC22, BST1, CYP2C8, NPAS3, SAMD3, NLGN1, FAM170B, RTN4RL1, UGT2B15, TNS3, CD79B, ZFR2, CCNJL, LRRN3, LDB2, RASL10B, MFNG, DNAJC5G, ASB5, TRPV3,
PDE9A, PRSS30P, ITIH4, SCGN, MRO, SCUBE2, TPRXL, TEKTIP1, LOC153910, TAS2R38, BEST1, LY86-AS1, NOTCH3, PLA2G2D, CD101, CIDEB, UBASH3B, ZCWPW2, PCDHGC3, TWIST1, CPA2, DUSP6, MTMR11, TYROBP, CNKSR1,
LINC01816, TLR1, MAJIN, DDX43, TCEAL7, COL21A1, AKAP13, SLC7A2, CD4, TG, ROS1, TMCC3, COL5A3, IGSF9B, ULK2, SLA2, RASSF2, FGD1, CASP14, SLC4A9, GRIN3B, CPN1, LDB3, NKX2-2, CPA4,
USP6, MTUS1, CLEC10A, GUCY2D, EMX1, BMPR1B, MTTP, RTN1, ADAD2, GNAL, BEST4, SOX13, UNC80, TRIM55, RBM46, ADAMTSL3, EXTL1, PPP1R9A, LYPD5, IGFN1, PROK2, DCLK3, PRTG, SCARA5, COL3A1,
TM4SF1, CD14, FGA, RAB37, ATP8B5P, TSHZ2, GPC6, EPHA10, NPW, KRT3, JAKMIP3, MYH6, HOXC4, LRRC10B, ZNF853, PCDHGC5, MGAM, DGCR5, FCGBP, CCDC13, MGC16275, SYT11, LRRC24, KLHDC7B, ZBTB16,
PIK3R5, DISP1, ATAD3C, DOC2A, SYNE2, PLS3, H2AC4, KCNG1, STYK1, DQX1, JSRP1, CSF1R, CORT, BIK, ZNF682, RYR2, LAG3, CES4A, MYO3A, ADAMTS20, TRIM40, SYNE1, EML5, PARD6G, DCN
